# Pregnancies Intrauterine Iugr Pe GSE114691 3

Organism: Homo sapiens
Source: Enrichr library RNAseq Automatic GEO Signatures Human
Set type: genes differentially expressed between conditions of a GEO RNA-seq study

Up-regulated or higher (250):
ABCA7, AC005077.14, ACKR2, ACTR3C, AFDN, AGMAT, ALPK3, ANKRD24, ANXA4, ARHGAP45, ARHGEF4, ARL14EPL, ARMH4, ARMS2, ASTE1, ATP6AP1, ATXN3, BAD, BCAR3, BCL2L11, BCL6, BCORL1, BLOC1S4, BTNL9, C10orf90,
C12orf75, C8orf58, CA4, CALM1, CCDC183, CD63, CDC42EP1, CDO1, CEBPB, CFAP263, CLDN9, CLIC3, CLMB, COL17A1, CORO2A, CPTP, CRH, CRIP2, CSF2RB, CSNK1E, CSNK2A2, CST6, CTD-2311M21.2, CTRC, CXXC1,
CXXC5, CYP11A1, CYP8B1, DAB2IP, DCC, DGCR8, DGKZ, DIO2, DNM2, DPY19L2P2, DSCR4, DVL1, EAF1, EBI3, EDEM2, EFHD1, EFHD2, EFNB1, ENG, EPS8L1, ERGIC1, ERO1A, EZR, FAM120A, FAM120AOS,
FAM219A, FBXO22, FKBP2, FKBP8, FLNB, FLT1, FOXJ3, FSTL3, GADD45G, GALE, GARRE1, GASK1A, GBA1, GBA1LP, GFOD2, GLRX, GPIHBP1, GPT2, GREM2, GRHL1, GSE1, GSN, GUCA2A, HACL2, HEXB,
HMGB3, HNRNPA1P22, HPCAL1, HTRA1, HTRA4, IL1RAP, INHA, INHBA, INSIG1, IQSEC1, IRF2BPL, ITGA5, ITPRID2, JUP, KIF17, KIF2A, KLF4, KMT2E, KRT19, KRTAP26-1, KYAT1, LEP, LIMCH1, LIMD1, LIMK1,
LIMS4, LPCAT1, LRRC1, LRRC8A, LY6D, LYN, MAP3K9, MAST4, MCF2L, MED13L, MFAP5, MICAL3, MIDN, MIF, MOB3A, MPRIP, MROH6, MTMR4, MTSS2, MTX1, MYO7B, N4BP3, NAXD, NCSTN, NDRG1,
NECTIN4, NEK11, NEURL1, NFXL1, NMUR1, NTRK2, OBSCN, OCRL, P2RY2, PAM, PAPPA2, PDLIM2, PDZD7, PELI1, PHYHIP, PIK3AP1, PJA1, PKD1L1, PLAAT3, PLCB3, PLEC, PNCK, PPL, PPP1R12C, PPP1R14B,
PPP1R1C, PROCR, PRRG1, PRSS27, PSG11, PTPRF, PWWP2B, QPCT, RAB25, RABAC1, RASSF7, RDH13, RFK, RHBDD2, RNASE4, RNF223, RP11-211G3.2, RP11-515E23.1, RP11-81B10.2, S100A6, SASH1, SCARB1, SEC23A, SETD1B, SFXN3,
SH3BP5, SH3GL1, SH3PXD2A, SIGLEC6, SIPA1L1, SLC16A3, SLC2A1, SLC2A5, SLC35A2, SLC60A2, SLC6A8, SLCO2A1, SLCO4A1, SMIM5, SNAI1, SNX9, SPAG4, SREBF1, SYDE1, SYN3, TBC1D22A, TBC1D26, TBC1D28, TECR, TET3,
TGFB1, TIPE1, TLE2, TMEM179B, TPBG, TRAM2, TRIM58, TRIP10, TTYH1, TUSC1, UBE2Q2, UGT2B7, VDR, VWCE, WDR86, WWC3, YPEL4, ZBED10P, ZCCHC2, ZMYND8, ZNF384, ZNF662, ZNF761, ZNF765, ZSWIM4

Down-regulated or lower (250):
ABHD3, AC013264.1, ACACA, ACSS1, ADGRL2, AGK, ALDH4A1, ANKH, APLF, APLN, ARHGAP18, ATP2B1, ATP5F1E, ATP8B4, B3GALNT1, B3GNT2, BATF, BEX3, BHLHE41, BLMH, BMP6, BMX, BTG3, C3AR1, CALHM4,
CALM2, CALM3, CALML4, CARD16, CASP1, CAT, CBX4, CCDC102B, CCDC125, CCDC149, CD180, CD200R1, CD33, CD4, CDH13, CFI, CLN6, CNRIP1, CORO1A, COX4I2, CPQ, CTSC, CYBB, DDR2, DDX5,
DHRS4, DLG2, DMAC1, DOK3, DOK6, DYNLL2, DYRK4, ECHDC1, EFEMP1, ENY2, ERC2, EXD2, EXOC6, F13A1, FAHD2A, FAIM, FAM120C, FAM20A, FAM76A, FCER1G, FGF10, FGF13, FIG4, FOLR2, FPR1,
FRMD4B, FUT4, FXYD3, GASK1B, GATM, GLB1, GLUD1, GNA15, GNG2, GPCPD1, GRIK2, GRIN2C, GSR, GUCY1B1, HADH, HADHB, HAVCR2, HENMT1, HIBADH, HMCN1, HNMT, HPGDS, HS6ST2, HSPD1, HSPD1P6,
IDH1, IDO1, IFI16, IGSF6, IL12RB2, INTS6L, ITGA9, ITGB8, IVD, KANK1, KCNE3, KCNJ5, KCNQ1, KCTD20, KL, KLHL42, LAMA2, LAMC1, LARGE2, LPAR5, LRRC4, LRRN3, LYVE1, MAF, MAP7D2,
MAT2A, MCCC1, MCM6, MCTP1, MCTP2, MEST, MKNK1, MLH1, MOCS2, MORC4, MPP1, MYO7A, MYORG, NCKAP1L, NFATC2, NINJ1, NIPSNAP3A, NPL, NUDT16, OLFML3, P2RY1, PAGE4, PARP1, PBX1, PC,
PCBD1, PDP2, PEG10, PFKFB2, PGAP2, PGD, PI4K2A, PIP4P2, PIWIL4, PKD2, PLA2G15, PLEK, PNP, PPM1K, PRKCD, PRMT9, PTPN9, PTPRO, QDPR, RAB3IL1, RADX, RALYL, RANBP17, RASSF4, RASSF6,
RBBP7, RCAN1, RCSD1, RETREG1, RFLNB, RGL1, RMDN1, RNF130, ROR1, RP2, SASH3, SCN9A, SCP2, SDK2, SEL1L3, SELE, SEPHS2, SERPINF1, SFXN2, SH3BGRL, SLAMF1, SLC13A4, SLC1A1, SLC25A12, SLC26A2,
SLC27A2, SLC35D1, SLC9A9, SMAGP, SMIM30, SMYD2, SNCAIP, SNX18, SPON1, SPP1, SPRY1, SPRY2, SRPX, ST6GAL1, STK17B, STRADA, STXBP6, SYBU, SYK, TANGO6, TBC1D9, TCAF1, TFAP2B, TFCP2L1, TIPE2,
TK2, TLE4, TM7SF3, TMEM150C, TMEM218, TMEM236, TMEM37, TMT1B, TP53I11, TPK1, TRPC6, TRPM2, UQCRB, UST, VANGL2, VAV1, VPS45, VSIG4, VTN, WAS, WLS, ZNF271P, ZNF443, ZNF542P, ZSWIM7

Study: GSE114691
